# SGC0946 MV4-11 GSE71777

Organism: Homo sapiens
Source: Enrichr library RNA-Seq Disease Gene and Drug Signatures from GEO
Set type: genes differentially expressed between conditions of a GEO RNA-seq study
Resource: http://www.ncbi.nlm.nih.gov/geo/

Up-regulated or higher (497):
MMP2 TPT1 PTPN14 EPB41L3 IGLL1 CLSTN2 MPO APOL4 KCNAB2 RACK1 EIF3G NFE2 SH3BGRL3 CITED2 KCNQ3 CYFIP1 ASPH LRPAP1 PLD3 SEL1L3 LIMD2 PDCD11 GTF2H2 THBD RPS14
RPL39 CTD-2207O23 MT-ND2 DYRK2 HSPA1B RPS3 MXD4 S100A4 MYBPH HERC2P2 RP11-848G14 TSPOAP1 MEGF8 SAMHD1 TGM5 PLEKHO1 EIF3L ZFP36L2 SDK2 MT-ND6 OPN3 HSPA1A CST3 ATMIN GNA15
NOD2 AHNAK POLR1G S100A6 RNF130 RAB31 CLEC12A PSAP ZNF740 LMNA CERK P2RY2 TTC38 VPS51 NOL6 RPL32 EEF1G GOLGA8A GRN ZNF385A LY75 SERPINH1 DTX4 ZNFX1 NKD2
MBOAT7 TRIM14 ZNF664 MAPK8IP3 TIFAB RPS12 SLC9A3 RPL34 CCNL2 RPS11 MLLT6 EEF2 FUCA1 HLA-A RNF213 PAQR8 RPL6 LIMA1 MINK1 MAZ NRP1 BRPF3 LTK ZNF629 ARHGEF40
CUX1 NOTCH1 FNBP4 MARVELD1 ALDH5A1 ZNF768 SLC7A6 KCNK6 CD37 ACAP3 RPL23AP42 RPS24 RUNX3 TYROBP LYZ LPXN RPS25 IGFBP2 PKM HS6ST1 IL6R PM20D2 RPLP2 NECTIN1 HERC2
NAP1L1 MYO1G CCR2 RRP1B RPL17 TYK2 KIFC2 RPS4Y1 EXOC7 RAB11FIP3 RPL28 RPS10 STAR NUFIP2 DNM1 RPS23 RPS18 RPS17 PIK3R5 CES1 SERPINB2 EIF2AK4 INTS10 TNFSF14 HECTD4
NCKAP1L CD44 ENPP2 BLMH PTGER4 B3GNT7 NAIP CTB-133G6 FURIN EEF1B2 SLC6A6 NOP53 RPL7A FGFR1 NCF4 RPL30 CSF3R COTL1 RPLP0 NBPF9 PLD4 GPSM1 EIF4B PPRC1 ANKRD13B
MYO18A ARRB2 RPL37A APOC4-APOC2 SAMSN1 ST3GAL2 RPL37 SLC17A9 RNF24 EFHD2 SOX4 ZDHHC8 FCHO1 VAT1L KAT2A IMPDH2 IFITM1 CALR EIF3E WASF1 TWNK TFEC RPL24 LDB1 CCDC57
GAS6 JADE2 RPL8 GNAS RPL4 MMP25 MICAL2 DMXL2 RPS28 NPEPPS MT-ND1 ADGRA3 AC010970 RPS27 HSPG2 MLC1 RALGDS RPL7 NOTCH2 RPS2 PNRC1 MOGS KMT2D TMEM94 LMO4
CTSB CTSG RHOU ITGB7 CHPF2 SRRM2 MARCKSL1 ETS2 TTC3 PLPPR3 BACE1 MAN2C1 CEBPA CYP1B1 MT-ND5 TMEM233 GPR85 RPL41 ME3 ABCA7 ADCY7 RPL9P8 RPL11 TOP1MT CD47
DIRAS1 HLA-C PPP1R27 ICOSLG CRTAP MATK VASH1 MPRIP RPL18A RPL21 CIITA FZD3 SHISA7 DNAJA1 RPL13 CPNE2 ONECUT2 ADA PNP B2M LRRC75A SLC1A3 KLF13 SPNS2 CPOX
LRRC37BP1 FBRSL1 VPS13B ARHGAP30 RNF144A BMPR2 RPS8 LZTR1 ZMIZ2 GAA DEPTOR LTA4H ITGA7 AGRN AFF3 NT5DC2 BARX1 RPL18 NCOA4 SORL1 MACF1 NCS1 NREP RASSF2 ABCC5
NAAA WDR82 ATN1 SACS NPDC1 TUBA1A RPS4X GDF11 PRTN3 HSPA8 CERS6 CDK5RAP3 GCN1 RPL27 TGFB1 RNF166 RPL23 LRFN4 RPL27A CAMK1D ATP1A3 MPZL1 SESN3 COL23A1 SMN2
CLDND1 RPL26 MYC MLXIP ANO8 RPL15 MT-ND3 ICE1 SERPINB10 VPS13C MYCBP2 HLA-B TUT4 MAN2B1 PTP4A3 EPHB4 BLTP2 PLXND1 NCDN RALGAPA2 RPL5 PCDHGC3 F13A1 MSI2 ARHGEF18
RPL31 TLE3 TCF4 EIF4A2 STX10 IL7R ZMYM3 BEX1 IRX3 MYO9B TNPO2 IDS HOMER3 SUGP2 RASAL2 ST14 MYBBP1A LRP3 RPL3 CLASP2 CD84 OTULINL TUBGCP6 DOK2 TRABD
SLC23A2 VIM RPS16 CLSTN1 RPL14 HLA-DRB1 RPS3A UBQLN4 KYNU ZNF318 TMEM259 CHD3 RPL13A ASIC1 ATM RPS6 NHSL2 INTS3 NBPF19 SSBP3 TIMP1 HIP1 FLNB GM2A RPS20
CFD GNG7 EIF5 RPS29 RPS5 CHI3L1 TYMP FRY GCNT1 RPL12 MT-CO1 CADM1 HERC1 MAN1A1 CLK1 PLPPR2 SPTAN1 ADGRA2 MAP4K1 SGSM2 WDR6 ARHGAP26 HNRNPA0 PLXNB1 TMSB10
RPS15A RABAC1 BMF CPD SAPCD2 RPS27A PIK3R2 RPS19 SFSWAP DENND11 ANXA1 ASAH1 CSF1R CD74 RPSA PLEC AMER1 NCALD SAFB NCOR2 RPL10 RPL10A ALCAM RPS13 NBPF8
IL3RA CBX6 RPL35A AMPD2 CENPT RPL36A CALHM2 TXNIP TENT5A BMP1 CLIP2 LSP1 ITM2C TPCN1 MAN2A2 NBPF14 SLC25A37 ZBTB33 CEP70 PITPNM1 GNL3 RPLP1 CD59 ELANE MT-ATP6
SPINT1 ATP10D MDN1 COL24A1 TMEM43 CTSZ RPL19 RP11-2C24 RPL29 CD302 CAPN2 PALD1 TNFRSF1B RPL22 MEX3A ABCC4 HLA-DRA APP REPIN1 LAMP5 PACS2 ATP6V1F

Down-regulated or lower (497):
ABCB10, ACACA, ACLY, ACSL1, ACSL3, ACSL4, ACTG1, ACTN1, ACTN4, ACTR2, ACTR3, ADCY9, ADGRE5, AFF1, AK2, ALDH1L2, ALDH9A1, ALDOA, ANKRD11, ANP32A, ANP32B, ANP32E, AP3D1, APEH, ARF1,
ARHGAP11A, ARHGDIB, ARHGEF6, ARL6IP1, ARL8B, ARPC1B, ARPC2, ARPC3, ARPC4, ASNS, ASS1, ATAD2, ATF4, ATF5, ATL3, ATP1A1, ATP2A2, ATP5F1A, ATP5F1B, ATP5MC3, ATP6V1B2, ATXN2L, AZIN1, AZU1, BAG6,
BAZ2B, BBX, BCAT1, BCL2, BCLAF1, BRD4, BRI3BP, BSG, BUB3, C19orf48P, C1QBP, CALCOCO2, CALM2, CANX, CAP1, CAPRIN1, CAPZA1, CARS1, CAT, CBX3, CCND3, CCNI, CCPG1, CCT4, CCT5,
CCT7, CCT8, CCZ1, CDC42, CDC50A, CDK6, CDT1, CEBPG, CELF2, CFL1, CHCHD2, CHST11, CHSY1, CLIC1, CLIC4, CLTC, CMPK1, CNDP2, CNN2, CNOT1, CNTRL, COASY, COLGALT1, COMT, CORO1A,
COX8A, CS, CSDE1, CSE1L, CSNK1A1, CTNNB1, CYC1, CYCS, CYRIB, DAZAP1, DAZAP2, DCTN4, DDOST, DDX17, DDX21, DDX39A, DDX39B, DDX3X, DDX5, DEK, DENND3, DHCR24, DHX9, DIAPH1, DNM2,
DNMT1, DOCK2, DOCK8, DOT1L, DUT, EDEM1, EFTUD2, EIF1, EIF2S2, EIF2S3, EIF3A, EIF3C, EIF4A1, EIF4EBP1, EIF4G1, EIF4G2, EIF4H, EIF5A, ELF1, EMB, ENO1, EPRS1, ESYT1, ESYT2, EWSR1,
EZH2, FADS2, FAM120A, FAM78A, FAR1, FASN, FDFT1, FDPS, FLT3, FNDC3B, FOSL2, FOXJ3, FOXN3, FTL, FUS, GANAB, GAPDH, GARS1, GART, GHITM, GLUD1, GLUL, GMPS, GNB1, GOLGA8J,
GOLGA8N, GPI, GPT2, GPX1, GRB2, GRK2, H2AZ1, H3-3B, HCK, HDGF, HDLBP, HIPK1, HMGA1, HMGB1, HMGB2, HMGN1, HMGN2, HNRNPA1, HNRNPA2B1, HNRNPA3, HNRNPC, HNRNPD, HNRNPDL, HNRNPF, HNRNPK,
HNRNPL, HNRNPM, HNRNPR, HNRNPU, HNRNPUL1, HSP90AA1, HSP90AB1, HSPA9, HSPD1, HUWE1, IARS1, IDH2, IGF2BP2, IGF2R, IKZF1, IL17RA, ILF3, IMMT, INPP5D, IQGAP1, IRF8, ITGA5, ITGAL, ITGB2, JMJD1C,
JUND, KCNE5, KCNN2, KHDRBS1, KHSRP, KIAA0930, KIF21B, KIF2C, KIF5B, KMT2A, KPNB1, LAIR1, LAMP2, LARP1, LARS1, LCP1, LDHA, LDHB, LGALS1, LIG1, LMNB1, LMNB2, LMO2, LONP1, LRPPRC,
LRRC8C, LYST, MACROH2A1, MARS1, MATR3, MBNL1, MCM2, MCM3, MCM4, MCM5, MCM6, MCM7, MCMBP, MDH2, MED13L, MEF2C, MEF2D, MICAL1, MID1IP1, MKI67, MOB3A, MRC2, MRE11, MSN, MT-CO3,
MT-ND4, MTDH, MTHFD1, MTHFD2, MTO1, MTRNR2L12, MYB, MYBL2, MYH9, MYO1F, NARS1, NASP, NCAPD2, NCOR1, NME2, NPIPA1, NPM1, NRDC, NSD2, NUCB2, NUCKS1, NUCLEOLIN, NUP205, NUP210, OAZ1,
OGT, P4HB, PABPC1, PAG1, PAICS, PAK2, PAN3, PAPOLA, PARP8, PCBP2, PCK2, PCM1, PCNA, PDE3B, PDIA6, PFKL, PFN1, PGAM1, PGK1, PHF10, PHGDH, PHLPP1, PIK3AP1, PIK3CD, PKD1,
PKD1P1, PLAGL2, PLEK, POLD1, POLE, PPIA, PPP1CA, PPP1CC, PPP2R1A, PPP3R1, PPP6R1, PRC1, PRDX3, PREB, PRKCSH, PRKDC, PRMT1, PRPF8, PRSS57, PSAT1, PSMA6, PSMA7, PTBP1, PTBP3, PTDSS1,
PTGES3, PTK2B, PTMA, PTPN11, PTPN6, PXK, PYGL, QKI, RAB27A, RAC1, RAC2, RAD21, RAD23A, RAN, RANBP1, RAP1B, RASGRP2, RBM3, RBMX, RCC2, RHOA, RNF41, RNH1, RPN2, RPS6KA1,
RREB1, RRM1, RRM2, RSL24D1, RTN3, RUNX1, SAE1, SATB1, SCD, SDHA, SEC63, SERBP1, SET, SF1, SF3B1, SF3B3, SFPQ, SH3KBP1, SHMT2, SLC1A4, SLC1A5, SLC25A3, SLC25A5, SLC38A10, SLC38A2,
SLC39A14, SLC39A9, SLC3A2, SLC43A3, SLC44A1, SLC7A1, SLC7A11, SLC7A5, SMAP2, SMARCA4, SMC1A, SMC3, SMC4, SMYD3, SNRNP200, SNRPB, SNX5, SPCS3, SPN, SREBF1, SREBF2, SRGN, SRSF10, SRSF2, SRSF3,
SSRP1, STAG2, STMN1, STT3A, STT3B, SUB1, SURF4, SUZ12, SYNCRIP, TACC1, TAGLN2, TARS1, TASL, TCP1, TECR, TFDP1, TFRC, TIMELESS, TKT, TMBIM6, TMED10, TMPO, TMSB4X, TOMM20, TOP2A,
TOP2B, TPI1, TPM3, TPM4, TPX2, TRA2B, TRAP1, TRGC1, TRGC2, TRIM16, TRIM28, TRIP12, TUBA1B, TUBB, TYMS, U2AF2, UBA1, UBA2, UBC, UBP1, UCP2, UGCG, UHRF1, UHRF2, UNC5C,
USP22, USP32, VASP, VDAC1, WARS1, WDFY1, WDR1, XBP1, XPO1, XPOT, XRCC5, XRCC6, YARS1, YBX1, YWHAB, YWHAE, YWHAZ, ZEB2, ZFP91, ZFR, ZWINT, ZYX

Study: GSE71777
